# coralyne-6317

Organism: Homo sapiens
Source: Harmonizome dataset CMAP Signatures of Differentially Expressed Genes for Small Molecules
Set type: small molecule perturbation
Association: gene-small molecule associations by differential expression of gene following small molecule perturbation
Measurement: gene expression by microarray

Increased expression (100):
ABI2, APBB3, ARHGEF16, ARTN, ATXN2L, BAZ2A, BCL2L11, BTBD8, CACNA1G, CACNA2D2, CACNG4, CBFA2T2, CCDC88A, CCL27, CD4, CD79A, CNR2, COL7A1, CRYGC, CYP3A5, DCAKD, DLX4, DSTYK, EDA, EFNA3,
FOXG1, GABARAPL1, GH1, GLB1L, GNL3LP1, GPC3, GRIP2, GTF2A1, H2AC15, H3C3, HABP4, HLA-DPA1, IKBKB, IKBKE, IKZF1, ISYNA1, KIFC3, KIR2DL3, KRIT1, LEF1, LRRTM2, MAK, MAP2K7, MAP3K9, MBTPS2,
MEP1B, MGAT4A, MIR9-1HG, MST1, MTRF1L, NPEPL1, NT5M, NTSR1, OVGP1, PAFAH2, PAK1, PLXNC1, POFUT1, POU5F1B, PPARD, PRSS8, PTK7, RBM19, RERE, RGCC, RIN3, RIPOR2, RPP25, RUSC2, SCN11A,
SH2D3C, SLC15A1, SLC22A14, SLC46A3, SMARCA2, SPON1, SRRT, STAG3, STMN4, STX2, TMEM53, TMPRSS15, TMSB15A, TRIM62, TSSK2, TTC9, TTLL5, VPS13D, VPS45, WDR1, WWOX, YPEL1, ZFP36L1, ZNF76, ZNF79

Decreased expression (99):
MRPS18C, TIMM50, FAAP100, SLC16A10, GRPR, LNPEP, WDR18, B4GALNT1, NUDT13, SH3TC2, CHKB, SERTAD3, RNF146, SLC19A2, BRAF, GMEB1, PXMP4, ZNF654, ZNF324, PLEKHA6, PER3, RIBC2, ST6GALNAC2, PACSIN3, MTERF4,
PTGES2, SNAPC2, ARHGEF5, ZNF442, CISH, REPS2, DYNC1I1, STAG3L1, SLC39A7, PPP4R3B, GPATCH2L, BCKDHA, BACH2, HOXB9, EPHA4, CNIH3, AVPI1, FOXN2, HMGB3P1, URM1, POLA2, MCRS1, PHLDA3, LYPLA2P1, PRAME,
GNG7, EN1, ZNF358, ZNF214, IDI2-AS1, SLC17A5, GFOD1, ACTG2, PRR7, SND1-IT1, SLC35H1, MEIS1, UGGT1, C1orf105, CIDEC, ZNF592, CRYBA2, TUBA4B, MRPL41, CNNM4, ZKSCAN3, NCS1, GPRASP3, HLA-J, RPS6KB2,
DGCR11, KIAA1549L, H2AC13, MCCC1, SIGIRR, UNC119, EIF5A2, MUC3A, MYO9A, FMO4, GRAMD1B, MAGEF1, TPCN1, CCDC106, PDGFRL, MOXD1, TRAIP, IL4R, PSKH1, ELOVL4, DET1, UBQLN4, SIX1, USP5
